# BRD-K73290745_-666_HT29_6.0_h_10.0_um

Organism: Homo sapiens
Source: Harmonizome dataset LINCS L1000 CMAP Signatures of Differentially Expressed Genes for Small Molecules
Set type: small molecule perturbation
Association: gene-small molecule associations by differential expression of gene following small molecule perturbation
Measurement: gene expression by L1000 assay

Increased expression (21):
ADH1B, CST1, CYP51A1, DHCR24, DHCR7, FADS1, FASN, FDPS, HMGCR, HMGCS1, IDI1, INSIG1, IPO13, LDLR, LSS, MAP7, MSMO1, NSDHL, SCD, SQLE, TFPI

Decreased expression (8):
LYZ, HBEGF, ODC1, RGS2, GCH1, NSF, CD24, MMP9
